Gene list: GPR156 knockdown 96h HCC515
Species: Homo sapiens
Database: Enrichr library L1000 Kinase and GPCR Perturbations
Set type: genes differentially expressed after knockdown, knockout, mutation or overexpression of the named gene
Resource: https://clue.io/

Up-regulated or higher (300):
MAML3, ARPC5L, VGLL3, PTBP1, LCMT2, PCDHGA8, DOCK5, MAPK8, STOM, NLGN1, HNF1A, DGKE, OR7E19P, ODR4, DDI2, DET1, IDUA, ADAMTS5, SSX7, DEPTOR, ZNF354A, SLITRK2, FBXO22, SH3GLB2, PPIA,
PYGO1, ARFGAP2, RRBP1, XPC, CADM4, OR3A1, RPL13A, GPR135, MRPL22, KDSR, ZNF442, EEF1AKMT3, GLCE, CREB3, C11orf68, KCNK13, DCAF17, SPIN2A, FSCN2, SLC27A3, C1QL1, PAK6, GP5, SEMA3D, NRG1,
EXOSC10, HCG4, AEN, PHF20L1, CRK, CDK6, LINC01963, SPAG11A, SLC1A6, HERC2, GRIN2D, CALM2, MAGEB1, ARHGAP10, SPATA31C2, KLF12, TAF12, TRANK1, H4C1, MAP4K2, CEP63, FPGS, PMS2P5, SETDB1, H2BC11,
SNRNP200, PPP3CB, HOXD13, LARP1, BRF1, SCUBE2, DMD, SLITRK3, DUSP21, CCNK, SNUPN, YBX1, PCDHGA11, QSER1, CEP104, MAGEB3, SARDH, TRIM52, DICER1, NPDC1, SSTR5, TCAF1, UNC119B, MSH3, ZNF787,
AQP4, SLC29A2, ZNF480, KATNBL1, GPR45, C19orf73, C2CD2L, SERPINA3, MCM3AP-AS1, ELOA, PLEKHA2, DUSP13B, ICAM3, ATG3, PPIP5K1, PLCL1, SRRM1, NIN, RXYLT1, TSPAN4, MAPKBP1, SPOP, JAK3, TRAPPC13, CATSPERB,
ZNF280D, PHF14, RPS15, ARHGEF6, CCNF, B4GALT6, H1-1, HTR7, CYB5R3, SRM, CPLANE1, EHMT1, CHM, PPP1R2C, HMHB1, ZNF268, FOXD1, XYLB, LDHC, CPLX2, YWHAB, TCIRG1, NCK2, ACOT8, ZNF804A,
ATAT1, ZNF391, SELPLG, LIG3, CD151, UCN, KANK3, STXBP6, KCND2, MSI1, KCNJ13, KCNIP1, PLEKHS1, GRIA1, INSIG1, MST1R, CCDC92, SCRG1, MRTFA, LOC92249, MPC2, NT5M, SUV39H2, MED18, SLIRP,
EPPIN, PEX1, LMO1, PDCD6IP, BET1L, TXNRD3, CCDC28B, RPS19, FAM107A, VIPR2, PDGFB, NOP14-AS1, HAUS6, SPATA6, MICALL2, ZNF136, FUBP1, ELAPOR1, ASTN1, MRPS18C, NUCLEOLIN, ABL2, GGNBP2, MKRN3, RAB11FIP2,
OR7A17, PYCR1, CAVIN2, CBLIF, YIF1A, NEUROG3, HYAL3, S1PR1, IGF2-AS, ETV6, MYLIP, DGCR6L, ATP1A3, GRIK1, PER2, BRAF, ATP5F1C, ERAP1, PPARGC1A, ABCF2, GADD45GIP1, TMA16, FOXD2, FRMD4B, DPM2,
GPR85, TRAF3IP2, MAFK, STEAP1, C14orf93, HOXD3, DLGAP5, AURKAIP1, ICAM4, SCN8A, ZNF551, PATJ, LSM7, RASSF8, ZNF492, PSCA, H2BC3, LHFPL2, ATP2A3, FOXN2, CYP2R1, CIB2, ATIC, DNM2, PILRB,
MYRF, CSNK1G1, VARS1, ARSL, DDHD2, KLHDC10, TRIM33, UTP14A, CMA1, SLC7A4, AKAP5, PRO2012, CHKA, EIF4A1, CDK13, ACTB, RALY, FGD6, LAMA5, SPTAN1, H4C13, MYT1L, ZNF234, G3BP1, PCDHA2,
HSF2, TMEM8B, KDM4D, BICDL1, FAM86C1P, MS4A3, FARSA, DHRS3, BNIP1, WDR41, DCTN2, PIK3CG, USP29, COX7C, LRAT, H4C6, NF1, ZNF669, CDH4, B4GALNT1, EXT2, CCDC181, SLC25A42, TULP1, HIF1A

Down-regulated or lower (300):
TRPV5 FGF7 FUT5 IL36RN KIR3DL3 DNASE1L2 BNC2 KCNQ1DN JOSD1 ADCY1 DUS1L DSC3 FGF23 SARS1 NDUFA9 GJA8 NENF MOCS1 VIM ZNF154 ROS1 ASB6 KIR2DS1 MXI1 TUT4
ZFHX2 BMAL1 HAL CORO7 PKLR TEC NCR3 VPS53 EFCAB14 DTX3 KIR2DS2 PPP2R5D CACNG1 SLC18A3 ZNF142 PIAS3 PIK3R5 ZNF783 MID1IP1 DOK2 DND1 POU6F1 PRRG4 ARFRP1 IL12RB1
CCKAR TIMP3 CRABP1 CD6 LINC03124 PDC KIR2DL2 NCBP3 KCNQ4 CALB1 LZTR1 OAS3 CBLN1 TCP10L MARK4 SLC39A2 KCNA3 DNAI7 MAGOH2P DDX47 NPEPL1 PIK3R2 TNFRSF9 TAF4 CCS
TBX21 GATB APOL5 ZBTB7B HLA-DQB1 SIGLEC7 DAB1 RPAIN ABO PRX NEUROD2 ZCWPW1 SIRT2 CDC42EP4 MLN BCL9 CORO2A VDR TRAPPC3 OR52A1 MIR600HG TIMP1 NMRK2 CENPM SDC1
NOS1 GTPBP2 CHRNE TSR1 IVL WDR59 ADRB2 CAPN2 FABP2 SEMA6B CMKLR1 TCF3 LETM1 KCNJ1 PCDHGA3 PEX5L TES TNNC2 CDH15 MSC DRC11 EPHB6 AOC4P RAPGEF3 AP1G1
TBX4 CALR OR12D2 IL13RA2 WRAP53 FGFR2 AMIGO2 EFR3B UBE2M HDAC1 BTAF1 FOXP3 PNOC DENND1B DZANK1 MARK2 PCDHB1 CEP164 P2RX6 CHRD DRD2 THRA CUL7 CD22 RANBP2
TAS2R16 PLEKHA5 KHDC4 RTL8C AVPR1A SLC66A1 TOP3A RAD17 HCFC1 TAS2R4 PVT1 PGPEP1 WNT6 ZBTB32 PLIN2 TRAPPC2L CD63 MIER2 TNFRSF21 PRDM1 CEMP1 FOXH1 HSPB6 SAG GJB4
CEACAM3 N4BP2L2-IT2 CYTH3 MBD4 DOK3 KCTD2 GPR50 SEPHS1 TMPRSS4 TRMT1 PHF24 LFNG ABCG4 DNAJC22 GAL3ST4 SLC7A5 WDR55 FAM89B DUX1 RPS6KA6 ERICH1 PKD2L1 PRRG3 ADGRD2 SPATA2
NKAIN1 IBA57 EDN2 SLC16A2 TAC3 ST3GAL1 RGR GCK TRIM62 MYL11 CELSR1 ADCYAP1R1 ADAM20 PELO AVP CEBPB SMG6 SNPH PHLDA1 TPSD1 RAB3GAP2 LDB3 PRLH SMAD1 NPPA
NEUROD6 RPS6 ANGPT4 AIPL1 MCM3 GABRA1 NDUFA13 ECH1 ATP6V1D RPL18 KCNJ14 PPARD YBX2 FGF16 SLC38A1 SLC35G2 ZSWIM1 ADD2 TNR NPHP4 GHRHR ADM RB1 BARX2 KYAT1
KPNA3 PSMD2 TRHR ARL5A MMP25 PPFIA2 ESS2 TWF1 NEUROD4 STUB1 RND3 YWHAH-AS1 CAMKV TSHB GEMIN7 NPY6RP MARK3 MS4A1 RPS3 TAS2R7 FOXRED2 ZBTB22 WBP1L RPAP1 PTPRN
FBXO28 PLEKHM2 LTA HAND2 PHF11 COPS4 PLA2G2F ZMYM3 DSCAM KCNS1 EXOC7 ABCC8 NPTX2 SH2B2 TMEM131L TTTY15 STAP1 IGLV6-57 TRBC2 TEDC2 AKT3 WDR26 SLC38A12 DOHH ICMT
